# H2A Knockdown Rnaseq GSE58797 1

Organism: Mus musculus
Source: Enrichr library RNAseq Automatic GEO Signatures Mouse
Set type: genes differentially expressed between conditions of a GEO RNA-seq study

Up-regulated or higher (250):
1500009L16Rik, Abat, Abca3, Abca7, Abcc9, AC139131.1, Acot11, Acsbg1, Acsl6, Adam19, Adamts2, Adap1, Adgra3, Adgrl1, Agpat3, Ahcyl1, Akap6, Akr1c18, Aldh2, Ankrd40, Ankrd9, Anln, Ap2b1, Aph1b, Aph1c,
Apln, Arfgef2, Arhgap35, Atp1b2, Atp2a2, Atp6v0a1, Bcar3, Bche, Bloc1s6, Bltp3b, Btbd6, Ca7, Ca8, Cacna2d2, Camkmt, Cars1, Ccdc28a, Cd59a, Cdc42bpg, Cdh6, Cdk5r2, Cdkn1c, Cdr1, Cep83, Cfap69,
Cfap91, Chchd10, Cited4, Clec2l, Cltc, Coch, Col6a4, Cox5a, Cox6b2, Cspg4, Cxcl14, Cyb561, Cyfip2, Cyp2s1, Cyp3a13, Cyp4f15, Dclk1, Dennd5a, Dffa, Dip2c, Disp2, Dlgap4, Dnah8, Dnajc27, Dnlz,
Dock1, Drc5, Dynll2, Efr3a, Eif5a2, Elovl4, Elovl6, Emc10, Eml1, Entrep3, Epdr1, Ephx1, Ero1b, Etv4, Fam234b, Fgfr3, Fign, Fkbp2, Galnt9, Gas6, Rgs16, Get3, Gfm1, Gjb1, Gjc3,
Gla, Gli2, Gm10108, Gm10293, Gm12895, Gm12896, Gm14042, Gm16485, Gm26920, Gm8797, Gm9493, Golga7b, Gprin3, Gria4, Hapln2, Hapln4, Hcn2, Hebp2, Hip1, Hipk2, Hr, Hrh3, Hsp90aa1, Hspa4l, Htra1,
Idh3a, Ina, Iqsec3, Isyna1, Kcna2, Kcnb1, Kcng4, Kcnj10, Kcnk3, Kirrel2, Klhdc1, Laptm4b, Lclat1, Lmtk2, Lonrf1, Lpgat1, Lztfl1, Map1a, Map2k4, Map6d1, Megf10, Mfge8, Morn4, Mroh1, Mtcl1,
Mthfd2, Ndrg1, Nefh, Neto2, Nfic, Nipal4, Nwd1, Olig1, Opa1, Panx2, Paqr8, Parm1, Pbx3, Pcnx2, Pex13, Pgap3, Phactr2, Phf24, Pierce1, Pigq, Pip5k1c, Plagl1, Plcb4, Plekhh1, Pls1,
Ppp1r3f, Prrg3, Psd2, Ptpn11, Pygm, Rab31, Rab6b, Rabl2, Ralgapa1, Rasgrp2, Rdh5, Reep1, Reps2, Rfng, Rhoq, Rims4, RP23-402O17.1, Samd10, Sarm1, Scamp4, Sebox, Sec11c, Sel1l3, Sgms2, Sik3,
Slc12a5, Slc1a4, Slc24a2, Slc27a4, Slc35d3, Slc38a3, Slc39a13, Slc4a2, Slc6a8, Slc7a10, Slco3a1, Snx25, Sorl1, Sort1, Specc1, Srxn1, Stim1, Svip, Syn1, Syndig1l, Thrb, Tma7-ps, Tmem127, Tmem130, Tmem184c,
Tmem265, Tmem33, Tmem44, Tmem62, Tmx3, Tomm40, Traf3, Trim37, Ttbk1, Ttc39a, Ttl, Ube3b, Ublcp1, Ubqln4, Uchl3, Ufsp2, Uqcrfs1, Utrn, Vat1l, Vopp1, Wnk2, Xxylt1, Zcchc24, Zmat3, Zmiz2

Down-regulated or lower (250):
Pou2f2, H2-Q5, Ppat, Itgam, Ywhah, Lrrc2, Cc2d2a, Fam8a1, Capza1-ps1, Dnmbp, Kntc1, Emc8, Epha4, Tbc1d20, Add3, H2-Q4, Tk2, Tiparp, Gadd45b, Zfp566, Adm, Peli2, Hipk3, Rbm3, Aim2,
Cyld, H2-D1, Agmo, Agpat1, H2-K1, Bdnf, Tram1, Cbfb, H2-Q10, Lag3, Fam13a, Zfp667, Adgre1, Arsb, Surf1, Cyfip1, Rest, Gimap6, Dek, Cnot6l, Adamts1, Ager, Thbs4, Ddit4, Zkscan16,
Sag, Atp5mc2, Fam117b, Il3ra, Atp1b1, Usp53, Trac, Tpm3, Foxn2, Cyth3, Atf1, Pik3ip1, Trafd1, Mideas, AW549877, Angptl6, Spata13, Pwp2, Crb1, Gnai3, Cxcr4, Alcam, Smg6, Sc5d, Zbtb5,
Ccng2, Tgfbr1, Map3k2, Prc1, Bub1, Erf, Fgl1, Icosl, Ppp1r18, Zfp513, Adamts18, Chst7, Cebpa, Scaper, Adarb2, Pappa, Cemip2, Slfn1, Zfp516, Tifa, Smc4, Idi1, Nek10, Pak5, Atf3,
Gdf11, 4921524J17Rik, Vasp, Tmem252, Rab11fip2, Tex11, Sema4d, Csrnp1, Crlf3, Pex19, Ptbp3, Mier1, Adam10, Casp3, Igfbp5, Kif2c, Sdcbp, Minar2, Kcna4, Dact1, Dhdh, Zfp36l1, Zbtb44, Mex3d, Slc7a2,
Oxct1, Arf6, Marcks, Vgll4, Crls1, Gm9887, Hmgb1, Coq8a, Qrfpr, Khdrbs1, Pkib, Rtf1, Ctu1, Gopc, Prkg1, Entpd7, Gm14569, Lbr, Ezh2, Cyth4, Znrf2, Csf1, Gm14399, Cd24a, 9330132A10Rik,
Rragd, Tmppe, Eef1a1, Cdh23, Morc3, Itgax, Gypc, Parvg, Diaph2, Ptpn22, Mfsd1, Ppp1r3c, Mblac2, Cnrip1, Exoc4, Zfp268, Cst3, Rinl, Rcbtb2, Gng2, Sowaha, Arhgap15, Dlgap5, Npm1, Spata2,
Lmln, Card9, Ccdc50, Ss18, Gadd45g, Ikzf1, Hif1a, Ocln, H2-Q6, Lmnb2, Klhl25, Arpc1b, Prmt2ip, Jph1, Map3k14, Pilra, Nuf2, Polr1g, Bcl2, Desi2, Hvcn1, Macrod2, Sri, Septin2, Pabpc1,
Nop58, Dnajc16, Lcorl, Wnt5a, GM38400, Eif4b, Mcm9, Mrpl53, Cxcl16, Poglut3, Arid4a, Fam98b, Ralyl, Ccl19-ps4, Aldh1l2, Fzd1, Btg1, Eef2k, Btg2, Apbb1ip, Zfp46, Slc14a1, Usp27x, Cyp1b1, Gm10241,
Zfp292, P2rx5, Mki67, Lysmd1, Capn3, Klf2, Pstpip1, Mcl1, Sesn1, Axdnd1, Pi15, Pdpk1, Ptges2, Fnip2, Nme2, Cst7, Triml1, Frmd4a, Cgas, Lgals8, Dok2, Elk3, Grap, B4galt1, Gm18492

Study: GSE58797
